BRD-K28452084_N-{1-[(cyclohexylamino)carbonyl]cyclohexyl}-N-(thien-2-ylmethyl)pyridine-2-carboxamide KUC104244N_VCAP_6.0_h_10.0_um
Homo sapiens, Harmonizome dataset LINCS L1000 CMAP Signatures of Differentially Expressed Genes for Small Molecules

Set type: small molecule perturbation
Association: gene-small molecule associations by differential expression of gene following small molecule perturbation
Measurement: gene expression by L1000 assay

Increased expression (15):
1060P11.3, CD24, CEACAM6, CHAC1, CNPY3, DKK3, G0S2, GAS6, PECAM1, PERP, RARRES2, RGCC, ROBO1, TSPAN12, TYROBP

Decreased expression (12):
ATP6V0E2, BST2, CHPT1, CYP1B1, DNAJB2, EIF2S3, EIF4G1, LITAF, MCOLN1, PCLAF, PLA2G2A, RPL31
